Gene list: CPC006 CL34 6H-manumycin a-10.0
Species: Homo sapiens
Database: Enrichr library LINCS L1000 Chem Pert
Set type: genes differentially expressed after treatment with a drug or compound
Resource: https://clue.io/

Up-regulated or higher (104):
ABCA1, ABHD2, ACAA2, ACOT9, ACSBG1, ADAM10, ADAM28, AKT3, ALDOB, AMT, AMZ2, ANKRD12, ANXA11, AP1M2, APBB2, APOB, APOC4, ARHGAP25, ARID4B, ASB4, ASGR2, ASIC2, ATP13A1, B3GALT1, BHMT2,
BNC2, BRCA2, BTG3, BTN3A3, C11ORF48, C5, C6orf62, CACFD1, CALM3, CAPG, CAPZA2, CARMIL1, CASKIN2, CAT, CCDC106, CCKAR, CCL25, CCL5, CCR3, CCR9, CD40, CD81, CD84, CDHR1, CENPI,
CEP97, CGGBP1, CLN3, CORO1A, CRBN, DENR, DPYSL3, DRAM1, DTL, EDEM3, EHMT1, ENDOU, EP300, ERGIC3, ERLIN1, EXOSC5, FN1, GAS2, H2AC11, HADHA, HDC, HEBP1, HEMK1, HLF, HLTF,
HTR5A, INTS3, JPT2, KANSL1L, KCND3, LOC389906, LOXL1, LYRM1, MBNL2, METTL4, MTERF3, MYO1F, NMT1, NOC2L, OLFML2B, PHGDH, PKP3, POLD4, PROS1, PTK2B, PTPN12, RAB27A, RPAP1, SH3BP5, SMC1A,
SYNGR3, TMEM144, TMEM258, XPNPEP2

Down-regulated or lower (56):
- ACTL7A (actin like 7A)
- AKR1C1 (aldo-keto reductase family 1 member C1)
- APRT (adenine phosphoribosyltransferase)
- ARHGAP33 (Rho GTPase activating protein 33)
- ARHGAP35 (Rho GTPase activating protein 35)
- ASAP3 (ArfGAP with SH3 domain, ankyrin repeat and PH domain 3)
- ATP2B2 (ATPase plasma membrane Ca2+ transporting 2)
- CA4 (carbonic anhydrase 4)
- CDKN2D (cyclin dependent kinase inhibitor 2D)
- CETN2 (centrin 2)
- CPNE6 (copine 6)
- CPOX (coproporphyrinogen oxidase)
- DGCR6L (DiGeorge syndrome critical region gene 6 like)
- DPT (dermatopontin)
- DTNA (dystrobrevin alpha)
- EDA2R (ectodysplasin A2 receptor)
- EID1 (EP300 interacting inhibitor of differentiation 1)
- ENOPH1 (enolase-phosphatase 1)
- FBXW10B (F-box and WD repeat domain containing 10B)
- GATA3 (GATA binding protein 3)
- HAVCR1 (hepatitis A virus cellular receptor 1)
- HBB (hemoglobin subunit beta)
- HDAC6 (histone deacetylase 6)
- HTR3A (5-hydroxytryptamine receptor 3A)
- HUNK (hormonally up-regulated Neu-associated kinase)
- HUS1 (HUS1 checkpoint clamp component)
- ID4 (inhibitor of DNA binding 4)
- IL1R1 (interleukin 1 receptor type 1)
- ITCH (itchy E3 ubiquitin protein ligase)
- ITSN1 (intersectin 1)
- KCTD5 (potassium channel tetramerization domain containing 5)
- LHCGR (luteinizing hormone/choriogonadotropin receptor)
- LHFPL6 (LHFPL tetraspan subfamily member 6)
- LMX1B (LIM homeobox transcription factor 1 beta)
- LPGAT1 (lysophosphatidylglycerol acyltransferase 1)
- MTCL1 (microtubule crosslinking factor 1)
- MTMR4 (myotubularin related protein 4)
- NFIB (nuclear factor I B)
- NPEPL1 (aminopeptidase like 1)
- NRP1 (neuropilin 1)
- PDE4DIP (phosphodiesterase 4D interacting protein)
- PHC1 (polyhomeotic homolog 1)
- PKLR (pyruvate kinase L/R)
- PSEN1 (presenilin 1)
- PTPN13 (protein tyrosine phosphatase non-receptor type 13)
- QKI (QKI, KH domain containing RNA binding)
- RBM3 (RNA binding motif protein 3)
- REEP4 (receptor accessory protein 4)
- RPA1 (replication protein A1)
- RPAIN (RPA interacting protein)
- RREB1 (ras responsive element binding protein 1)
- SCP2 (sterol carrier protein 2)
- SMC3 (structural maintenance of chromosomes 3)
- SOX11 (SRY-box transcription factor 11)
- XK (X-linked Kx blood group antigen, Kell and VPS13A binding protein)
- ZNF132 (zinc finger protein 132)
